Organism: Homo sapiens
Source: Harmonizome dataset LINCS L1000 CMAP Signatures of Differentially Expressed Genes for Small Molecules
Set type: small molecule perturbation
Association: gene-small molecule associations by differential expression of gene following small molecule perturbation
Measurement: gene expression by L1000 assay

Increased expression (59):
- MPPED2 (metallophosphoesterase domain containing 2)
- CRIM1 (cysteine rich transmembrane BMP regulator 1)
- MGP (matrix Gla protein)
- MT2A (metallothionein 2A)
- NETO2 (neuropilin and tolloid like 2)
- HOPX (HOP homeobox)
- KRT5 (keratin 5)
- MT1X (metallothionein 1X)
- MT1F (metallothionein 1F)
- SRC (SRC proto-oncogene, non-receptor tyrosine kinase)
- CEBPZ (CCAAT enhancer binding protein zeta)
- ADAMDEC1 (ADAM like decysin 1)
- TM4SF1 (transmembrane 4 L six family member 1)
- TGFBR3 (transforming growth factor beta receptor 3)
- RASGRP1 (RAS guanyl releasing protein 1)
- MT1E (metallothionein 1E)
- PHLDA1 (pleckstrin homology like domain family A member 1)
- SNRPE (small nuclear ribonucleoprotein polypeptide E)
- SLC11A2 (solute carrier family 11 member 2)
- TMEM100 (transmembrane protein 100)
- CPM (carboxypeptidase M)
- LGALS8 (galectin 8)
- PI3 (peptidase inhibitor 3)
- MDFIC (MyoD family inhibitor domain containing)
- MT1G (metallothionein 1G)
- EDNRB (endothelin receptor type B)
- DSP (desmoplakin)
- EFEMP1 (EGF-like fibulin extracellular matrix protein 1)
- TRD (T cell receptor delta locus)
- MCL1 (MCL1 apoptosis regulator, BCL2 family member)
- GNLY (granulysin)
- AQP9 (aquaporin 9)
- S100A10 (S100 calcium binding protein A10)
- ALOX15B (arachidonate 15-lipoxygenase type B)
- CEACAM7 (CEA cell adhesion molecule 7)
- QPCT (glutaminyl-peptide cyclotransferase)
- NT5E (5'-nucleotidase ecto)
- GZMB (granzyme B)
- NOTCH2 (notch receptor 2)
- NFIB (nuclear factor I B)
- ANKRD12 (ankyrin repeat domain 12)
- APOC1 (apolipoprotein C1)
- CRYBG1 (crystallin beta-gamma domain containing 1)
- TLR4 (toll like receptor 4)
- NTS (neurotensin)
- HSP90B1 (heat shock protein 90 beta family member 1)
- LILRB4 (leukocyte immunoglobulin like receptor B4)
- MT1HL1 (metallothionein 1H like 1)
- NMU (neuromedin U)
- 1060P11.3
- SERPINB2 (serpin family B member 2)
- PRF1 (perforin 1)
- LRP4 (LDL receptor related protein 4)
- MMP9 (matrix metallopeptidase 9)
- NCAN (neurocan)
- MT1H (metallothionein 1H)
- PLA2G7 (phospholipase A2 group VII)
- HMGCS1 (3-hydroxy-3-methylglutaryl-CoA synthase 1)
- CCL5 (C-C motif chemokine ligand 5)

Decreased expression (41):
- DICER1 (dicer 1, ribonuclease III)
- MAP7 (microtubule associated protein 7)
- DUSP3 (dual specificity phosphatase 3)
- CLIC4 (CLIC family member 4)
- NEBL (nebulette)
- ADD3 (adducin 3)
- ALOX5 (arachidonate 5-lipoxygenase)
- TFF1 (trefoil factor 1)
- CDH11 (cadherin 11)
- CCNG1 (cyclin G1)
- INSM1 (INSM transcriptional repressor 1)
- CYTH1 (cytohesin 1)
- CDK2AP1 (cyclin dependent kinase 2 associated protein 1)
- ABCC4 (ATP binding cassette subfamily C member 4 (PEL blood group))
- COL10A1 (collagen type X alpha 1 chain)
- GNAS (GNAS complex locus)
- MAP3K5 (mitogen-activated protein kinase kinase kinase 5)
- SCG2 (secretogranin II)
- RPS4Y1 (ribosomal protein S4 Y-linked 1)
- TIMM9 (translocase of inner mitochondrial membrane 9)
- HSPA2 (heat shock protein family A (Hsp70) member 2)
- ANK3 (ankyrin 3)
- DSE (dermatan sulfate epimerase)
- CPE (carboxypeptidase E)
- GUCY1A1 (guanylate cyclase 1 soluble subunit alpha 1)
- TPM4 (tropomyosin 4)
- TFAP2B (transcription factor AP-2 beta)
- CHAC1 (ChaC glutathione specific gamma-glutamylcyclotransferase 1)
- RGS3 (regulator of G protein signaling 3)
- LGALS3BP (galectin 3 binding protein)
- NPTX2 (neuronal pentraxin 2)
- DLK1 (delta like non-canonical Notch ligand 1)
- FAM162A (family with sequence similarity 162 member A)
- AZGP1 (alpha-2-glycoprotein 1, zinc-binding)
- EIF5 (eukaryotic translation initiation factor 5)
- CBR3 (carbonyl reductase 3)
- MAN1A1 (mannosidase alpha class 1A member 1)
- RGS5 (regulator of G protein signaling 5)
- ZBTB38 (zinc finger and BTB domain containing 38)
- TTC3 (tetratricopeptide repeat domain 3)
- BEX3 (brain expressed X-linked 3)

Set: BRD-K51189903_-666_HA1E_6.0_h_10.0_um
